Gene list: CPC016 SKB 24H-BRD-K80348542-10.0
Species: Homo sapiens
Database: Enrichr library LINCS L1000 Chem Pert
Set type: genes differentially expressed after treatment with a drug or compound
Resource: https://clue.io/

Up-regulated or higher (158):
AMDHD2, HUNK, SPR, ELF5, SMARCC1, AICDA, ERBB3, DAP, BIN3-IT1, BID, TAF6, GMDS, GABRB2, SYK, VAPB, COPS8, ST8SIA3, FN1, IPO7, ACTL8, DMP1, PPP1CC, FAM30A, CD8B, LOXL3,
PMS2P3, CDADC1, PTMA, NABP1, HUS1, CACNA1H, CD59, CCNF, CSNK1G1, GIN1, TIMP2, GUCY1B1, HFE, KRT85, LHCGR, CD84, GGT1, CPT1A, IFNA2, PRCP, DSTN, NOX4, CACNA1G, CLCNKB, KIF20A,
CDK13, DHRS7, TWF2, C6orf62, PLCB3, ANKRD10, CRBN, KCNK1, COL2A1, ALDH3A2, NFIB, ATP2B2, ARID5B, KERA, KIAA0753, PLXNA1, ART3, POLR1C, AOX1, HTATSF1, WFDC8, ATP10D, C11orf71, CRHR2, SH3BP5,
UGCG, NR4A1, PPFIBP2, UBQLN2, TANC2, FGA, KDM5B, ITGB5, ESR1, JPT2, CYP4A11, DCAF11, ELAVL1, OGFRL1, NPAS2, ITGA2B, PWP1, MPC2, CASQ1, EZH2, COQ8A, GUCY1B2, HIC2, KAT8, LOXL1,
CCDC59, HNF4G, WASHC3, PAX8, NOX1, BTD, ATP5F1D, GPR22, PLXDC1, OXA1L, H2BC4, CCNC, EYA2, GAD2, TAF7L, STUB1, ART1, BEX4, HAB1, EPB41L2, AQP1, NRG2, FAIM, GRM8, FRY,
CCKAR, RASA1, ARHGAP26, HAUS5, GALNS, SPAG7, SLC35A1, CILP, CERS4, KLHL21, CCND2, XBP1, CNTNAP2, GOLGA2, YRDC, NR1H2, EPHA3, IL12A, CASP6, PROS1, GUF1, ACTG1, DECR1, ZNF768, BAG4,
TMEM97, CDK4, CCL25, VAMP3, TCAF1, P4HTM, LRPAP1, EI24

Down-regulated or lower (135):
- ADAM3A (ADAM metallopeptidase domain 3A (pseudogene))
- ADD3 (adducin 3)
- ADO (2-aminoethanethiol dioxygenase)
- ADORA3 (adenosine A3 receptor)
- AGGF1 (angiogenic factor with G-patch and FHA domains 1)
- AJAP1 (adherens junctions associated protein 1)
- ALAS1 (5'-aminolevulinate synthase 1)
- ALDH1A1 (aldehyde dehydrogenase 1 family member A1)
- ALOX5 (arachidonate 5-lipoxygenase)
- AMT (aminomethyltransferase)
- AMZ2 (archaelysin family metallopeptidase 2)
- ANKRD12 (ankyrin repeat domain 12)
- AP3D1 (adaptor related protein complex 3 subunit delta 1)
- APOE (apolipoprotein E)
- APOL5 (apolipoprotein L5)
- APRT (adenine phosphoribosyltransferase)
- ARHGAP25 (Rho GTPase activating protein 25)
- ASRGL1 (asparaginase and isoaspartyl peptidase 1)
- ATP6V0A1 (ATPase H+ transporting V0 subunit a1)
- ATXN3 (ataxin 3)
- BCKDHB (branched chain keto acid dehydrogenase E1 subunit beta)
- BCL6 (BCL6 transcription repressor)
- BLNK (B cell linker)
- BPIFA1 (BPI fold containing family A member 1)
- BUB1 (BUB1 mitotic checkpoint serine/threonine kinase)
- C1GALT1 (core 1 synthase, glycoprotein-N-acetylgalactosamine 3-beta-galactosyltransferase 1)
- C1orf159 (chromosome 1 open reading frame 159)
- C5 (complement C5)
- CABP5 (calcium binding protein 5)
- CADM4 (cell adhesion molecule 4)
- CALR (calreticulin)
- CASP1 (caspase 1)
- CCDC25 (coiled-coil domain containing 25)
- CCL8 (C-C motif chemokine ligand 8)
- CCND1 (cyclin D1)
- CCT3 (chaperonin containing TCP1 subunit 3)
- CD320 (CD320 molecule)
- CDC16 (cell division cycle 16)
- CDHR1 (cadherin related family member 1)
- CDKL3 (cyclin dependent kinase like 3)
- CEACAM3 (CEA cell adhesion molecule 3)
- CENPC (centromere protein C)
- CEP97 (centrosomal protein 97)
- CHIC2 (cysteine rich hydrophobic domain 2)
- CHST5 (carbohydrate sulfotransferase 5)
- CIAPIN1 (cytokine induced apoptosis inhibitor 1)
- CLSTN1 (calsyntenin 1)
- CLTCL1 (clathrin heavy chain like 1)
- COL8A1 (collagen type VIII alpha 1 chain)
- COPS2 (COP9 signalosome subunit 2)
- CORO2B (coronin 2B)
- CR2 (complement C3d receptor 2)
- CRTC3 (CREB regulated transcription coactivator 3)
- CRY2 (cryptochrome circadian regulator 2)
- CRYBB1 (crystallin beta B1)
- CTBS (chitobiase)
- CYP1A1 (cytochrome P450 family 1 subfamily A member 1)
- CYP2A6 (cytochrome P450 family 2 subfamily A member 6)
- CYP3A4 (cytochrome P450 family 3 subfamily A member 4)
- DEPDC5 (DEP domain containing 5, GATOR1 subcomplex subunit)
- DHRS2 (dehydrogenase/reductase 2)
- DIAPH1 (diaphanous related formin 1)
- DNPH1 (2'-deoxynucleoside 5'-phosphate N-hydrolase 1)
- DRP2 (dystrophin related protein 2)
- DYNC2LI1 (dynein cytoplasmic 2 light intermediate chain 1)
- E2F4 (E2F transcription factor 4)
- EFNB1 (ephrin B1)
- EHD1 (EH domain containing 1)
- EID1 (EP300 interacting inhibitor of differentiation 1)
- EIF3M (eukaryotic translation initiation factor 3 subunit M)
- ELOVL6 (ELOVL fatty acid elongase 6)
- ELP5 (elongator acetyltransferase complex subunit 5)
- EML3 (EMAP like 3)
- EPAS1 (endothelial PAS domain protein 1)
- ERAL1 (Era like 12S mitochondrial rRNA chaperone 1)
- FDFT1 (farnesyl-diphosphate farnesyltransferase 1)
- GABRR2 (gamma-aminobutyric acid type A receptor subunit rho2)
- GAPDH (glyceraldehyde-3-phosphate dehydrogenase)
- GJA8 (gap junction protein alpha 8)
- GPR85 (G protein-coupled receptor 85)
- GRID2 (glutamate ionotropic receptor delta type subunit 2)
- GSTM1 (glutathione S-transferase mu 1)
- GUSBP11 (GUSB pseudogene 11)
- H2BC8 (H2B clustered histone 8)
- HEPH (hephaestin)
- HFE (homeostatic iron regulator)
- HILPDA (hypoxia inducible lipid droplet associated)
- HSD17B11 (hydroxysteroid 17-beta dehydrogenase 11)
- HSPH1 (heat shock protein family H (Hsp110) member 1)
- IGFBP1 (insulin like growth factor binding protein 1)
- IQGAP1 (IQ motif containing GTPase activating protein 1)
- ITGB3 (integrin subunit beta 3)
- LDAH (lipid droplet associated hydrolase)
- MACF1 (microtubule actin crosslinking factor 1)
- MAPKAPK5-AS1 (MAPKAPK5 antisense RNA 1)
- MELK (maternal embryonic leucine zipper kinase)
- MNAT1 (MNAT1 component of CDK activating kinase)
- NARS1 (asparaginyl-tRNA synthetase 1)
- NKAPD1 (NKAP domain containing 1)
- NOTCH1 (notch receptor 1)
- NUP133 (nucleoporin 133)
- OSER1 (oxidative stress responsive serine rich 1)
- PCCB (propionyl-CoA carboxylase subunit beta)
- PLPP1 (phospholipid phosphatase 1)
- PPP1R3A (protein phosphatase 1 regulatory subunit 3A)
- PTPRC (protein tyrosine phosphatase receptor type C)
- PUM2 (pumilio RNA binding family member 2)
- QKI (QKI, KH domain containing RNA binding)
- RBM15B (RNA binding motif protein 15B)
- RBM48 (RNA binding motif protein 48)
- RFX5 (regulatory factor X5)
- RITA1 (RBPJ interacting and tubulin associated 1)
- RNMT (RNA guanine-7 methyltransferase)
- RRP8 (ribosomal RNA processing 8)
- RSU1 (Ras suppressor protein 1)
- RTF2 (replication termination factor 2)
- SDHAF3 (succinate dehydrogenase complex assembly factor 3)
- SLC35F2 (solute carrier family 35 member F2)
- SMARCD2 (SWI/SNF related BAF chromatin remodeling complex subunit D2)
- SNCA (synuclein alpha)
- SNHG20 (small nucleolar RNA host gene 20)
- SPDL1 (spindle apparatus coiled-coil protein 1)
- SSBP2 (single stranded DNA binding protein 2)
- TCAF1 (TRPM8 channel associated factor 1)
- THAP11 (THAP domain containing 11)
- TMEM258 (transmembrane protein 258)
- TMEM74B (transmembrane protein 74B)
- TRIM2 (tripartite motif containing 2)
- TRMO (tRNA methyltransferase O)
- VCAN (versican)
- XK (X-linked Kx blood group antigen, Kell and VPS13A binding protein)
- YJU2 (YJU2 splicing factor homolog)
- ZNF586 (zinc finger protein 586)
- ZNHIT2 (zinc finger HIT-type containing 2)
- ZNHIT6 (zinc finger HIT-type containing 6)
